# GRK6 knockdown 96h HA1E

Organism: Homo sapiens
Source: Enrichr library L1000 Kinase and GPCR Perturbations
Set type: genes differentially expressed after knockdown, knockout, mutation or overexpression of the named gene
Resource: https://clue.io/

Up-regulated or higher (300):
ABCC5, ACAD10, ACBD3, ACOT11, ACYP1, ADARB2, AFG2B, AGMAT, AGPAT4, AKAP10, AMPD3, APAF1, APOO, ARB2A, ARHGDIG, ARL3, ARMCX3, ARMH3, ASB1, ASB6, ASCC3, ATF5, ATG3, ATP4B, ATP9B,
ATXN2L, ATXN3, AVPR1A, BBOF1, BCL2L10, BCL7A, BCO1, BDNF, BIN3-IT1, BLK, BRCA1, C13ORF41, C14ORF56, CACNA2D3, CAPN10, CCDC70, CCT8L2, CDK1, CDK13, CDK17, CDKN2B, CEND1, CEP250, CETN3, CGA,
CHMP5, CILK1, CNOT8, CNOT9, COX15, CRIM1, CSTF2T, CSTF3, CTSW, CYP2C19, CYP2C8, CYP2D6, CYP2W1, DCAF8, DGUOK, DHRS2, DISC1, DLG4, DNM2, DROSHA, DYRK3, EBI3, EDC3, EEA1, EFHD2,
EGFR, EGR1, ELSPBP1, ENOX1, ERAL1, ESR1, ETV1, FAM13C, FAM76A, FARS2, FBP2, FEM1B, FKBP1A, FKBP6, FLJ11710, FNDC11, FNDC4, FOLR1, FOS, FOSL1, FOXJ1, FOXL2, FRAS1, GIN1, GIPR,
GPR135, GPR88, GSPT1, GTPBP1, GYS2, H2AC4, HAO1, HDAC1, HNRNPU, HS3ST3B1, HSPA12A, HTN1, HTN3, HYOU1, ID2, ID2B, IDUA, IMP4, INPP4A, INPP5B, INPP5F, INSL6, INTS3, INTS9, IRF5,
KAZALD1, KCNH4, KDELR1, KIR3DL3, KLF11, KLF17P1, KLHL11, KLHL12, KLHL29, KRT36, LHX3, LMF2, LOC100506571, LOC145678, LOC257152, LPO, LTC4S, MAMLD1, MAP2K5, MAP4K4, MAST2, MDH1, MFF, MLL4, MOB3B,
MRPL41, MUC3A, MUC7, MYO7B, NBEA, NBR2, NCK2, NCKIPSD, NCOA3, NDUFAF1, NDUFAF5, NEK9, NEU2, NFASC, NFKB2, NME7, NPPB, NTN3, NUP93, OARD1, ODF2, OFD1, OR7C1, OTUD3, PAPOLG,
PBRM1, PCDHA9, PCNX1, PDCD6IP, PDE1B, PDPR, PGAP4, PHACTR2, PIAS2, PICALM, PIP4K2B, PKIG, PKNOX1, PMS2P5, PNPO, POLG, POLG2, POLR2A, POP7, POPDC3, POU2F2, PPARD, PPID, PPM1D, PPP2R2B,
PPP5C, PRDM8, PREP, PRKAG2, PRLH, PRMT2IP, PROS1, PTEN, PTPN9, QKI, QSER1, R3HCC1L, RALGPS1, RAP2B, RASAL2, RBFA, RBM17, RBM28, REXO4, RMND5A, RNASEL, RORB, RPL31, RPLP2, RREB1,
RXFP3, SAA3P, SACK1E, SAP30L-AS1, SEMA3B, SET, SH3BP2, SHH, SIGLEC8, SLC12A5, SLC14A2, SLC22A6, SLC25A14, SLC6A2, SLC9A1, SMARCA4, SNHG20, SOX15, SOX2, SPATA2, SPEF1, SPIDR, SPINK2, SPINT3, SSRP1,
STAU1, STX16, STX17, STX7, STXBP1, SUPT20H, SYT12, TAOK1, TBL1Y, TBX4, TCEAL1, TIMM10B, TLR4, TMEM120B, TMSB10, TMT1A, TNKS, TP53BP1, TRIM15, TSPYL4, TTLL1, TTLL5, UBAP2, UBXN1, UGGT1,
UPF2, USP48, USP6NL, USP8, VPS37A, VWA8, WAC, WAPL, WNT2B, WWC1, YES1, ZBTB25, ZBTB40, ZBTB7C, ZC2HC1C, ZC3H14, ZCWPW1, ZDHHC18, ZFR, ZFY, ZMPSTE24, ZNF236, ZNF292, ZNF646, ZNF787

Down-regulated or lower (300):
KLF8, COMMD9, C6orf120, USH2A, IL4, GFOD2, PSME3IP1, GDF5, PHF24, TRHR, USP5, LINC01963, CLN8, ELAC1, ALOX15B, KCNJ13, LRAT, IL1RAPL2, GSN-AS1, PDHA2, EDA, OR5I1, FASTK, ADAM22, TEDAR,
PRRG3, DDX47, NEK1, PDC, SLC6A5, PSORS1C1, DIAPH2-AS1, RNF25, VAV3, ATG10, ARL2BP, CAPN2, HTR6, CASR, OR2J2, EGF, ENOX2, NPVF, DCSTAMP, MAGEC3, TOR1A, OR12D3, ALG12, GML, MGAT3,
TEX13B, DRICH1, GTPBP10, CORT, RABIF, DRC11, SCN7A, GABRB2, SLC18A1, CARD14, ADRA1A, CDH20, SYK, DUS2, AMELX, CDHR2, LUZP4, REEP2, CCDC92, LINC00588, LOC51145, CEACAM4, MBD3, TBX5, ADAM2,
NPY4R, RBM19, GPR75, KIF15, HTR3B, ZNF35, GFER, CRYBA1, HFE, B4GALT7, NUP153, TMSB15B, ZC4H2, KLF1, BCAN, CFAP74, GJA1, F13B, EXOSC1, MSN, MYL9, RAN, LOC100093698, IFNA1, RFPL3,
KIF24, RTL8C, RNH1, SDHAF3, CELA2B, HMHB1, IQCB1, TMOD1, IMPG2, MTMR8, SLCO1B1, OTC, GSTT4, MRAS, PLEKHA5, TRIM58, PRKG2, CETN1, WAS, NEK3, STAMBPL1, FOXA2, USP49, CATR1, IFNA10,
AMBN, ZNF549, BLVRA, OR2J3, HSPA1L, PVT1, DRD3, CSN2, NUP205, PPP2R3C, LOC100128640, IFNA2, CAPN11, MCF2L2, UNC45A, TDRKH, ALOXE3, LIN37, EHMT1, CD1C, BNC1, ANKRD36BP2, ZNF197, ASAP3, CHRM4,
GRM4, TPM1, CYP19A1, IL23A, CTRC, EIF2D, FASLG, MMP27, MTOR, ZKSCAN3, GLRB, PCDHGC3, COL4A3, EIF5, SLC9A7, GAD2, IFNA5, TMOD2, KIAA1654, VENTXP1, PLCXD1, IRF6, FRMPD1, SPAM1, CCN1,
SLC30A4, CATSPERG, NAGPA, KPNA5, YWHAH-AS1, MYO9A, FGFR4, LOC100131298, GNAI2, AP4S1, AFF2, ETNK1, IQSEC2, ASIC3, UNC93A, WNT6, PRUNE2, SPA17, CRY2, NAGLU, ZSCAN32, KCNA4, CDH10, PPIAL4A, F11,
G6PC2, RADX, ONECUT1, KRTAP2-4, MSR1, DHX38, C3AR1, LOC254896, MS4A5, LRRC49, DNMT1, TPT1P8, CFHR5, AQP9, PCP4, DCLK2, ZBTB33, OR12D2, ADAM30, LSS, GRPR, IGHG1, KLRC4, OR2B6, COQ8B,
CNGA3, MCC, POLH, DLGAP1, CD86, EBF2, TEX41, WNT8B, GRIK4, SREK1, HTR1E, LZTR1, GABRG3, GJB3, IFNA21, PFDN1, TUBG1, SDC1, FBRS, TRIP11, LRRFIP2, CPTP, DLL3, GRIN2C, TLL1,
IFNA8, LIG3, MTMR3, DESI2, ADAMTS6, CENPN, LOC157627, COLEC10, TES, PRCP, IFNA14, NAA80, NMBR, PEX14, ADCY10, ANGPTL3, PIGN, SEMA6D, SNAPC4, SPTA1, TNK1, LBR, LRRC37A4P, RHCE, BTNL2,
MRPS18A, TAPT1, DCC, ZNF263, NOP10, EDAR, MLNR, EPS8L2, ODF1, NRBP1, LOC441204, RRH, MTNR1B, SEMG1, TRPV5, C5AR2, CEP97, CNGB3, REG1CP, ZNF391, IFNA6, CHRM5, SH3TC2, DLX6, BTF3P11
